Organism: Homo sapiens
Source: Enrichr library TF Perturbations Followed by Expression
Set type: genes differentially expressed after knockdown, knockout, mutation or overexpression of the named gene
Resource: http://www.ncbi.nlm.nih.gov/geo/

Up-regulated or higher (264):
ABHD2, ABR, ACTN1, ACTR3, ADGRL1, AGRN, ALDOA, ANKIB1, ANKRD11, ANKRD52, ANO6, ANTXR1, ANXA2, AP2B1, AP2M1, AP3D1, APLP2, APOE, APP, ARCN1, ARF3, ARF4, ARHGEF12, ARPC1B, ARPC3,
ASNS, ASPH, ATN1, ATP13A3, ATP6AP1, B2M, BAZ2A, BRD2, BRPF3, CALU, CANX, CAVIN1, CCN2, CD151, CD164, CD63, CEBPG, CHD2, CHD4, CLIC4, CLIP1, CLPTM1, CLTC, CNOT12, COL6A1,
COL6A2, COPG1, COTL1, COX7C, CPNE8, CRIM1, CTNNA1, CTSA, CTSD, DBN1, DDAH1, DDOST, DDR1, DDX3X, DENND5B, DIAPH1, DICER1, DPP7, DST, DYNC1H1, ECE1, EIF5, ERCC2, ETS1, EVC,
FAM120A, FAM3C, FBN1, FKBP10, FKBP1A, FNDC3B, FTL, FXYD5, GAA, GAGE2A, GAGE2E, GANAB, GAPDH, GARS1, GLG1, GNAI2, GNAS, GNPDA1, GNS, GRINA, GRN, GSN, H2AC6, HDAC7, HDLBP,
HEXA, HLA-E, HM13, HSPA5, HSPG2, HUWE1, HYOU1, IARS1, ICAM1, IGF2BP1, IGF2BP2, IGF2R, IL6ST, ITGA3, ITGA5, ITGB1, ITM2B, JAK1, KIF21A, KLHL5, KMT2D, KPNB1, KRT8, LDLR, LGMN,
LIMK1, LIN28B, LRPAP1, LRRC75A, LSM14A, LTBP2, LTBP4, M6PR, MACF1, MAGED1, MAN2B1, MAN2B2, MAP4, MAP4K4, MAP7D1, MARS1, MED15, MEGF8, MGAT4B, MICA, MINK1, MKNK2, MORF4L1, MSN, MT-ND4,
MT-ND5, MTHFD2, MTOR, MTRNR2L12, MYH9, MYOF, NCOR2, NCSTN, NECTIN2, NFE2L1, NFKB2, NME2, NOMO1, NPC2, NPEPPS, NPLOC4, NSMF, NT5E, NUMA1, OS9, PANK3, PBXIP1, PDIA3, PEA15, PGAP6,
PIEZO1, PKD1, PLAUR, PLBD2, PLD3, PLEC, PLEKHB2, PLOD3, POLR1G, POLR2A, PON2, PPIB, PPP1R18, PRDX1, PRRC2C, PSEN1, PSMB1, PSMC4, PSMD8, PTK2, QSOX1, RAB5B, RAB7A, RABL6, RC3H2,
RCN1, RPLP1, SAMD4B, SARS2, SEC31A, SEC61A1, SERINC1, SERPINH1, SETD5, SEZ6L2, SGK1, SH3GLB1, SHC1, SLC22A5, SLC2A3, SLC3A2, SLC6A4, SLC7A5, SMG5, SMG9, SMURF2, SPTAN1, SQSTM1, SRP14, STK40,
SUPT5H, TDRD12, TGFBI, TGOLN2, THBS1, TIMP1, TIMP2, TJP1, TLN1, TMBIM6, TMED10, TNPO1, TNRC18, TNRC6A, TPM1, TPM2, TRIB3, TRIO, TUBB3, TULP3, UBA1, UBC, UBE2K, UBE2Z, UBQLN1,
UBR4, UBR5, UCHL1, USP9X, VASP, VCP, WARS1, WBP2, YARS1, YWHAG, ZFAND3, ZFR, ZNF875, ZNFX1

Down-regulated or lower (336):
ACTB, ACTG1, AHNAK, AHNAK2, AMD1, ANLN, AP3S1, ARHGAP11A, ARID1A, ARL6IP1, ASPM, ATP5F1A, AURKA, AXL, AZIN1, BIRC5, BPNT2, BTN3A3, BUB1, BUB1B, BZW1, CACYBP, CALM1, CALM2, CALM3,
CALR, CAPNS1, CAPRIN1, CAV1, CCNA2, CCNB1, CCNB2, CCND1, CCT2, CCT3, CCT4, CCT5, CCT6A, CCT7, CDC20, CDCA4, CDCA8, CDK1, CDV3, CENPF, CEP55, CFL1, CHCHD2, CKAP2, CKAP5,
CKS1B, CKS2, COPS6, COX4I1, CSNK1A1, CUL4A, CYCS, DARS2, DAZAP1, DAZAP2, DDX21, DDX39B, DEK, DEPDC1, DHFR, DNAJA1, DNMT1, DRAP1, DYNC2I2, EBNA1BP2, ECT2, EEF1A1, EEF1G, EEF2, EIF3D,
EIF3E, EIF3L, EIF4A1, EIF4B, EIF4G1, EIF4H, EIF5A, ENO1, ERRFI1, ESPL1, F2RL1, FBL, FLII, FLNA, FOSL1, FOXM1, FUS, GLDC, GLO1, H2AX, H2AZ1, H3-3B, HJURP, HMGA1, HMGA2,
HMGB1, HMGB2, HMGN2, HMMR, HNRNPA1, HNRNPA2B1, HNRNPA3, HNRNPAB, HNRNPC, HNRNPD, HNRNPDL, HNRNPF, HNRNPH1, HNRNPH3, HNRNPK, HNRNPM, HNRNPR, HNRNPU, HNRNPUL1, HSP90AA1, HSPA4, HSPA8, HSPA9, HSPB1, HSPD1,
HSPE1, HSPH1, ILF2, ILF3, IMPDH2, IRAK1, KARS1, KIF11, KIF20A, KIF23, KIF2C, KIF4A, KIFC1, KLF6, KPNA2, KRT18, LDHA, LDHB, LGALS1, LMNA, LMNB1, LMNB2, MAPK6, MAPKAP1, MCM3,
MCM4, MCM6, MCM7, MDC1, MKI67, MRFAP1, MT-ATP6, MT-CO1, MT-CO2, MT-CO3, MT-CYB, MT-ND2, MTHFD1, MTPN, MYBL2, NACA, NAP1L1, NCAPD2, NCAPG, NDC80, NOC2L, NOLC1, NONO, NOP56, NPM1,
NSD2, NUCKS1, NUCLEOLIN, NUP153, NUSAP1, PA2G4, PABPC1, PABPC4, PAICS, PCNA, PEG10, PFN1, PGAM4, PGK1, PHB1, PHB2, PLAU, PLK1, PPIA, PRC1, PRKDC, PRPF19, PRPF8, PRR11, PSMD3,
PTBP1, PTGES3, PTMA, PTPRA, PTPRF, PTTG1, RACGAP1, RACK1, RAD21, RAN, RANBP1, RBMX, RECQL, RFWD3, RHOXF2, RNASE12, RNPS1, RPL10A, RPL11, RPL12, RPL13A, RPL14, RPL15, RPL17, RPL18,
RPL18A, RPL23, RPL26, RPL27, RPL29, RPL3, RPL30, RPL31, RPL32, RPL34, RPL35, RPL35A, RPL36, RPL36AL, RPL37, RPL37A, RPL38, RPL39, RPL4, RPL41, RPL5, RPL6, RPL7, RPL7A, RPL7L1,
RPL8, RPL9, RPL9P8, RPS10, RPS11, RPS14, RPS15, RPS15A, RPS16, RPS17, RPS18, RPS2, RPS20, RPS23, RPS24, RPS2P5, RPS3, RPS3A, RPS4X, RPS6, RPS7, RPS8, RPSA, RRM2, RSL24D1,
SACK1D, SAE1, SERBP1, SERPINE1, SET, SFPQ, SLC25A3, SLC25A5, SMC4, SMCHD1, SNRPB, SPAG5, SRSF1, SRSF2, SRSF3, SSRP1, STMN1, SUPT16H, SYNCRIP, TACC3, TCP1, TFRC, TM4SF1, TMEM123, TMEM245,
TMPO, TMSB10, TOP2A, TPI1, TPM4, TPX2, TRIM28, TSN, TTK, TUBA1B, TUBA1C, TUBB2A, TUBB4B, TUBB6, TXNDC5, TYMS, UAP1, UBB, UBE2C, UBE2S, UHRF1, UQCRFS1, URI1, USP14, VAPA,
VIM, WDR1, WDR5, WDR62, WDR82P1, XPO1, XRCC5, YEATS2, YWHAE, YWHAQ, YWHAZ

Gene set: YEATS2 SHRNA H1299 HUMAN GSE90781 RNASEQ
Study: GSE90781
